Gene set: Nifedipine
Species: Homo sapiens
Database: Harmonizome dataset DeepCoverMOA Drug Mechanisms of Action
Description: A dihydropyridine that has formula C17H18N2O6. (Chemical Entities of Biological Interest Ontology, CHEBI_7565)
Link: https://pubchem.ncbi.nlm.nih.gov/compound/4485
Set type: drug perturbation
Association: gene-small molecule associations by differential expression of gene following small molecule perturbation
Measurement: protein expression by mass spectrometry

High expression (100):
BTBD3, RAB40C, ZBED8L, RFX2, GGT1, F8, TMEM168, HGFAC, ARHGEF28, CD58, SLC33A1, FN1, TTC3, NEDD8, APOB, ARFGAP2, SNTB1, MSRB2, NRIP1, ZBED8, DOCK11, UBE2G2, ZNF76, CPN1, NAV3,
SGSH, H3C1, ANKRD13B, PLEKHN1, PLEKHB1, MZT2B, EIF4E, MYH6, SERPINC1, BFAR, CDCA7, AEN, ATXN2, MNX1, USP53, C12orf57, SLC27A3, BBS1, SPICE1, VMP1, C4orf33, CAPN6, TBC1D14, SLC6A17, MARVELD3,
NDEL1, RNFT2, KPTN, GSTA1, FKBP7, TASP1, LMLN, ADCK5, MATR3, KHK, ZNF791, HIPK2, RMDN2, NRP1, FER1L5, RHBDF1, TSPYL2, VAC14, XRCC5, ZNF768, NAT14, ETNK2, GTF2A1, SNRPF, SP100,
DYNLT2B, FBXO31, GPATCH2L, ADGRG6, HBA1, MAGEA6, FAM53B, LAPTM4A, INPP5E, SS18L1, CCDC66, GCFC2, SHFL, LAMC2, CRYBG3, ZNHIT1, ZNF587, CFAP36, CDC42EP2, MYO19, TAF9B, ZNF91, GSN, RPS15, KPNA5

Low expression (100):
DNAH5, KMT2B, NR1D2, TDRD9, GALNT13, CCDC73, SPTBN5, PIP, KSR2, TEN1, PER2, PRG4, OPHN1, SELENOW, DES, ASPHD2, CCDC18, NTSR1, DERPC, FAAH2, MT-CO1, TSPYL4, SUSD1, TET3, GK5,
ZRSR2, FBXL2, NALCN, HEXD, TMEM231, MYORG, MLXIPL, VGF, PSEN2, TIMM10, DISP2, LINGO1, DOP1A, ENO1, VIM, TMEM41B, ATXN1L, ZBTB38, RGS20, PRF1, TRAF3IP2, OGFOD3, BAHCC1, KIAA0513, ABTB3,
SLC39A4, EID2, CNNM1, ATL1, NDUFC2, SYN1, MISO1, GAS2L1, SREBF2, GALNT11, MT-ND4, HRH1, CCDC82, CLTCL1, IQSEC2, GATC, ZDHHC2, ACTBL2, DROSHA, TNNI3, CASP9, PPP2R3A, TMEM120A, RAB11FIP4, PRKRIP1,
LTBP1, TTLL4, MARCHF7, PLEKHG1, FSIP2, PRDM11, ANXA1, SNCA, ARHGEF40, MAGEA2, TNFRSF6B, TBC1D30, ZFP37, TFPI, RIN3, FAM76A, MYT1L, MTRF1, ATXN7L3B, DONSON, CEP44, ARHGAP42, CSTPP1, MOSPD3, CHRD
